Set: AA-99-HG56_1uM
Species: Homo sapiens
Database: Harmonizome dataset NIBR DRUG-seq U2OS MoA Box Gene Expression Profiles
Description: Dose=1uM, Norketotifen, Histamine Receptor Antagonists targeting HRH1, HRH4, HRH2, HRH3 (Novartis, 9904236)
Link: https://pubchem.ncbi.nlm.nih.gov/compound/9904236
Set type: drug perturbation
Association: gene-drug perturbation associations by differential expression of gene following drug perturbation
Measurement: gene expression by RNA-seq

Increased expression (9):
- PGP (phosphoglycolate phosphatase)
- CDC20 (cell division cycle 20)
- COX7C (cytochrome c oxidase subunit 7C)
- RPS9 (ribosomal protein S9)
- MYL6 (myosin light chain 6)
- RPL36 (ribosomal protein L36)
- PCBP2 (poly(rC) binding protein 2)
- BOLA2B (bolA family member 2B)
- MYL2 (myosin light chain 2)

Decreased expression (2):
- EEF1A1 (eukaryotic translation elongation factor 1 alpha 1)
- SCOC (short coiled-coil protein)
